Organism: Homo sapiens
Source: Enrichr library L1000 Kinase and GPCR Perturbations
Set type: genes differentially expressed after knockdown, knockout, mutation or overexpression of the named gene
Resource: https://clue.io/

Up-regulated or higher (300):
ZNF7, URI1, MTMR3, C14orf93, GOLGA8A, CYP2C18, LOC100131825, RPS3, RNF25, EDC4, VAV1, GPR88, PTPRJ, ZNF287, FBXL4, IKZF4, MED31, UBE2D1, TGFBRAP1, ADARB1, MAT1A, ANTXR1, ZNF345, MMP19, CABP2,
PKP4, PDE7B, SIGLEC7, TRAIP, LOC100505870, LRRC23, TXNDC9, SEMA7A, HERC4, TMEM156, KAT8, TNPO3, TNFRSF9, FHL3, MTF1, EIF3D, RGSL1, MRM1, EIF2B5, IKZF1, ATF5, MYC, LARS1, ANAPC10, ZFP37,
GPR176, RPS8, NEIL1, CLTA, TSPY1, LGALS13, ARHGEF11, EIF4E2, MTOR, NDRG2, HTR3B, BMP8B, ZFAND6, MAPKBP1, MPP3, RPS12, SLC66A3, USP6, OR7A17, TALDO1, RPS7, KSR1, ATP6V1B2, OR1G1, UQCRFS1,
NOD2, MIER2, C22orf46P, ZNF236, DRD5, AMFR, DCHS2, DNPH1, VGLL3, NHLRC2, PTPRT, PRKAG2, USE1, TIAM2, FCGR2C, GRM7, MRPS22, ITIH3, JAM2, GRIK5, NEUROD4, STX2, PSMD7, FAXDC2, PTAFR,
NCBP3, BCKDHB, DFFB, ACTR8, ERC1, ASIC1, FOXO3, POU3F3, DSCAM, TTC23, LIM2, OR7C2, ANGEL1, TAS2R14, TMEM147, PPP4R2, SPIN1, SLC2A4RG, IL23A, NPC1, ERCC4, GFM1, APOL2, TTC1, ALDH1L1,
KLF13, CCL16, BBS10, CPNE7, ARL4D, USP29, NPR2, MC5R, KPNA6, NR6A1, EML3, WWP2, ESRRA, GNG7, KCNJ10, CLOCK, C1orf216, BBIP1, TNK1, DNAJA4, OR12D2, DEFB4A, RACK1, PORCN, MRPL52,
ATP4A, CBR4, FLJ20712, SLC5A6, CYP3A4, IQCK, DDX28, TPRKB, EIF4EBP2, EIF4A1, TNIP2, ASAP1-IT1, L3MBTL1, ELP6, NHLH1, ABCG4, CLDN16, MGMT, AOX1, ELP3, TRMO, CABP5, SETDB1, RPS17, PDE1B,
LONRF3, TTLL4, TYMP, CLCN4, PPP1R10, OR3A3, UQCRC1, NTM, GLB1L, CNDP2, NCSTN, EDN2, MTHFD2, PCDHB1, DMWD, C8G, H3-3B, PPIH, NEUROD2, DRP2, FASTKD2, THYN1, ACVR1, CFH, SUGCT,
PIWIL2, LUZP4, LCMT2, CD101, RFX3, SPINT3, HDAC11, SSX3, RUFY2, PILRA, ZNF419, GPATCH1, KPLCE, SRGAP3, HNRNPA0, ANXA6, MAN2C1, EEF1G, B3GALT1, RPL13, NRP2, TNFAIP8, ZNF576, KDM6B, EPO,
BSN, RPL28, DOT1L, DDX23, FAM86C1P, NDUFAF7, CFAP298, ITGAX, DNAJC16, RPL7A, CZIB, DDX17, SCN10A, CNR1, PTGES3, HNRNPDL, OPCML, CCKAR, TTC4, SIL1, AKIRIN2-AS1, GNG13, OR10C1, KIR2DS5, OR6A2,
HIPK1, RPL27, GRIK2, PLPPR2, PRPF3, KCNJ5, TNR, KCNAB3, LOC441601, EPHB2, IGF2R, HS3ST1, SIRT6, PACRG, BMAL1, MYOC, DPP6, ERN2, PCCA, RNF122, CXCR5, CAMTA1, BMP3, NFKBIB, GK,
TRPM3, POU3F1, DAB1, IQCB1, KIR3DL3, FSTL4, FRAT1, LPO, PARK7, FOXN3-AS2, SBSPON, KCNIP2, FLRT1, ERICH1, RPS10, EXOSC5, CLEC4E, CNTLN, SPAG16, TAS2R16, STAM2, PCBP3, RPS13, EIF3A, SPRYD7

Down-regulated or lower (300):
HEXA-AS1, ZNF263, TBX19, FBXW10B, ZNF43, ADCY8, CFAP46, AGER, UEVLD, TPH1, LY6G6E, ERC2-IT1, FBXO4, RPS18, TRIM9, MYO10, GJA8, NMT1, SH3TC2, HUNK, SERINC1, MAG, TARS1, AQP3, PPP2CB,
ZNF480, SON, DSN1, UTP18, MYO5A, DENND1A, SLC25A1, GPR45, PRELP, POU5F1P3, H4C13, ZMIZ2, PSG2, LPCAT1, KRT83, FKBP1A, STK4, RRBP1, CRLF2, DDX56, MPP1, GIT2, VSIG10, CSRP1, H2BC14,
DDX39A, PSMD5, VAMP7, HAP1, DTNA, MAPK8IP1, TXLNG, TEX15, CEACAM5, LLPH, KLF5, UBA7, TUBA1B, UBE2D3, NOL10, GABRA3, CHD8, EDDM3A, PRDM13, TBX4, PRKAR2B, SNRPB2, SPHK2, AKAP1, MECP2,
PPP3CB, NELL1, GALR2, SORBS1, RFPL2, MMP24, MYH11, RNF103, MBOAT7, TM9SF3, DCK, TIMM8A, PDE3A, NDUFAF5, KRTAP1-1, PBOV1, PPP1R12A, ATP6AP1, JMJD6, PPP1R26, ZNF460, OR2B2, INVS, OCA2, RBPJL,
DLX6, KCNC4, LOC100287590, DRD4, RHOC, RNF7, FABP2, CDS1, NUBP1, CHMP4A, CDC25B, PCSK6, PTPRA, ASMT, POFUT2, PIN1, PNMA2, HPX, HS2ST1, TINF2, IQCE, MMP11, PISD, CD300C, TUBBP5,
PRDM4, HSD17B7, PITX2, PCDHGA11, CSNK1D, DYNC1I2, ATP11A, OTUD7B, GPR32, UCP1, OPRM1, ZC3H7B, SFTPC, MNX1, TLX2, CALCR, ZDHHC11, RPL19, PI4KA, TAFAZZIN, PRKAA2, SYN3, HSF1, KCTD3, HTR1E,
PRM2, TRIM15, SDHAP1, CHD5, ADAM7, FLT4, DDC, IL7R, FBXL18, CCR10, TRMT9B, ESRRB, SMAD6, PSMA5, STX3, SNX15, DUS1L, PIGC, NSDHL, ST20, RPS24, GEM, CDON, SPAG7, RGR,
APOF, TBC1D15, RCAN3, ITGA2, GTSE1, GNAS, ENTREP3, VCPIP1, TGM2, PPID, UBE2L3, WSB2, MTSS2, ELP5, PSMC5, ID2B, SERINC5, SMARCC2, CCL27, LOC81691, GOLGA2P5, TAAR5, MMD, PGAP6, AMZ2,
SUMO4, AMOT, KAT6B, SERPINA7, TAF1B, TMEM238L, AGBL2, REST, ZBTB1, POLH, RAB9A, NMRK2, TMCO1, KLHL1, NFYA, DGCR8, CDKN2B, SEC22B, RAD51B, CD247, QTGAL, GDNF, CACNA2D1, IL4R, PRDM16,
BAG4, SLC61A1, CELSR1, SAP130, ST8SIA2, BRCC3, CPLANE1, EFCAB6, CCDC81, LOC100288594, NCS1, FDPS, NPY2R, OPA1, POLR3D, RPA2, VSX1, SLC9A2, SLC38A10, MED17, CD44, SAFB2, POLD1, DND1, ARR3,
PIGL, GPR15, NOL12, SEC24B, STAG3L4, H2BC3, UCKL1, LHX5, RAD54L, CYP51A1, SLC18A1, AP1S2, RPL10, ERBB2, PMCH, CPLX2, PPM1A, WDR44, HOXD13, AHI1, CLN5, DERA, KCNMA1, TIMM23, SNPH,
HOXD3, ZIC4, TRBV10-2, CERT1, ZNF221, PTPRCAP, TBK1, NR0B1, SARAF, XPO4, IFNA6, ZNF580, CYP2A7P1, CAMK4, RALY, MYEF2, NPHS1, ATP2B3, WNT8B, YAP1, NXPH4, CHPF, PCNA, EHD3, VCL

Gene set: FER knockdown 96h HT29
